Organism: Homo sapiens
Source: Enrichr library RNAseq Automatic GEO Signatures Human
Set type: genes differentially expressed between conditions of a GEO RNA-seq study

Up-regulated or higher (250):
ABCC1, ABL1, ACSL1, ADNP2, AF011889.5, AFAP1, AGO2, AHR, AKAP13, AMD1, ANKRD28, APBA2, ARID5A, ARIH1, ARL4A, ATF3, ATG2A, ATP1A1, ATP6V0C, ATXN1L, BACH1, BAIAP2, BCL6, BCORL1, BIK,
BRAF, BRMS1L, BTG2, C1orf198, CALM2, CCL3L3, CCNYL1, CD55, CD69, CDKN1A, CDV3, CEMIP2, CH507-42P11.8, CHSY1, CLIC5, CNOT6L, CREM, CRY1, CRYBG1, CSRNP1, CTNNAL1, CXCL16, CXCR4, CYP51A1, CYSTM1,
CYTH2, DAPK2, DCTN6, DDX24, DENND4A, DUSP10, DUSP4, DYNC1LI1, DYNLT3, EEIG2, EIF3J, EIF4A1, ELL2, ELOVL5, ENSA, EPAS1, EPB41L5, ETF1, ETS2, EVI2A, EZR, FAM131A, FAM177A1, FAM222A, FBXO34,
FGFRL1, FOS, FOSL2, FTH1, GABARAPL1, GADD45A, GARIN4, GFPT1, GLA, GLIPR1, GNA13, GNL3, GOLGB1, GPCPD1, GSPT1, HIC1, HIPK1, IDS, IER5L, IFRD1, IL21R, IMPDH2, INSIG1, ISCA1, ISG15,
ITGA1, ITGAE, IVNS1ABP, JMJD1C, JOSD1, JUND, KCTD20, KDM6B, LDLRAD4, LEPROTL1, LMNA, LZTFL1, MACO1, MAP1A, MAP3K2, MAPK1IP1L, MAPK6, MAPKAPK2, MAT2A, MCL1, METRNL, MMGT1, MORF4L2, MYADM, NAA50,
NAMPT, NCKAP5L, NDRG1, NECTIN1, NGFR, NR4A2, NUP98, NXF1, OAT, ODC1, OGT, P2RY10, PABIR3, PAF1, PARD6A, PBX4, PDCL3, PDE4A, PDE4B, PDE4D, PELI1, PELO, PER1, PER2, PERP,
PFKFB3, PGK1, PHF1, PHF20, PHLDB1, PHLPP2, PLEKHG2, PMAIP1, PMEPA1, POFUT2, POLR2A, PPP1CB, PPP1R16B, PRXL2C, PTGER4, PTP4A1, RANBP2, RBKS, REL, RGCC, RGPD8, RGS1, RGS2, RHOH, RLF,
RNF103, RNF11, RNF19A, RNF38, RP5-1187M17.10, RPLP1, SAMD8, SAMSN1, SARAF, SAT1, SDCBP, SEC14L1, SELENOK, SERTAD2, SIK2, SKIL, SLA2, SLC16A1, SLC16A3, SLC25A3, SLC25A4, SLC38A2, SLC39A6, SLC6A6, SLC7A5,
SLFN11, SMAP2, SMG1P3, SMURF2, SNX9, SOCS1, SPATA2L, SQLE, SRGN, SRRT, STAT3, STAU1, SUPT5H, SUPT6H, SURF2, SYAP1, SYTL3, TAB3, TBC1D15, TENT5C, TESK1, TGFB1, TIPARP, TMED7, TNFAIP3,
TOB2, TP53BP2, TP53INP2, TPPP, TPT1, TSC22D2, TSPYL2, UBC, UBE2O, USP12, USP36, VIM, VPS37B, WDR47, WIPF2, WTAP, YPEL5, YWHAZ, ZBTB1, ZBTB21, ZBTB43, ZEB2, ZFP36, ZNF331, ZRANB1

Down-regulated or lower (250):
ABCD2, ACADS, ACE, ACOT8, ADD3, ADGRG5, AGGF1, AGTRAP, AHSP, AKR7A2, AL078584.1, ALDH1B1, ALG1, ALG3, ANXA4, ARV1, ASCL2, ATG4C, ATM, ATPAF1, ATXN10, BCKDHA, BIN1, BIVM, BOLA1,
BRCC3, BTN3A2, CA1, CALHM2, CAMP, CARNS1, CBR4, CCDC102A, CCDC25, CCDC51, CD27, CD320, CD79B, CDC25B, CDK5, CDPF1, CEP41, CISD1, CISD3, CMKLR1, CNR2, COASY, COG4, COMMD9, COPZ1,
CPNE2, CROT, CSK, CTB-133G6.1, CX3CR1, CXCR2, CYB561D2, CYTH4, DBNL, DBP, DCPH1, DCPS, DECR1, DEFA1B, DEFA3, DHRS4, DPH5, ELANE, ELP3, ELP6, EXOSC5, FAAHP1, FAM156A, FAM50B, FCGR3A,
FGFBP2, FIBP, FIG4, FLT4, FNDC10, FUCA2, FUT7, FXN, GATB, GIMAP1, GIMAP1-GIMAP5, GIMAP4, GIMAP6, GIMAP7, GIMAP8, GLT1D1, GRAP, HAUS1, HBD, HBM, HDDC2, HDDC3, HENMT1, HIKESHI, HINT2,
HMGN3, HPF1, HPS3, HVCN1, IFT25, IKBKE, IL16, IMPACT, ISOC2, ITGB1, KAT14, KRT73, KYAT1, LAMTOR2, LDAH, LILRB1, LINGO3, LPAR5, LST1, LTB, LTF, LYPLAL1, MAD1L1, MCM3, MECR,
MFNG, MLC1, MORC2, MRM2, MRPL11, MRPL24, MRPL35, MRPL58, MRPS11, MRPS34, MRS2, MTIF2, MVB12A, NCALD, NCAPG2, NCR3, NDUFAF1, NDUFB3, NDUFB7, NDUFS2, NFATC3, NHP2, NHSL2, NIF3L1, NME8,
NPDC1, NTHL1, NTPCR, NUAK2, NUDT22, OAS1, OGFOD2, OSGEPL1, PAAF1, PAFAH2, PARN, PCMTD2, PDE6D, PDK2, PEX11B, PGLS, PIK3R2, PLEK, PLEKHG3, PLGRKT, PLOD1, PLPBP, PMS2, PNKD, PPP1R7,
PRSS23, PRTN3, PSMB10, PSMB9, PTPN18, PTPN6, PYCARD, PYM1, RAB29, RAB3D, RABL3, RAD51D, RAD54B, RCBTB2, RHOU, RIDA, RIOX2, RIPOR2, RNASEH2B, RNF135, RNF167, RWDD2B, SDHAF3, SELENOH, SELL,
SH2D3C, SH3BP2, SH3BP5, SHISA5, SIGLEC17P, SLC1A7, SNUPN, SNX20, SOX13, SPIN2B, SPNS1, SRD5A3, SRM, SRP9, SUMF1, SVIL, SYNE1, TARS2, TCEAL8, TET1, THEM4, TIAM1, TIMMDC1, TIPE2, TM7SF3,
TMEM101, TMEM204, TMEM209, TMEM242, TMEM254, TMEM256-PLSCR3, TNFAIP8, TPK1, TPST2, TRADD, TRAF3IP3, TRAV1-2, TSPAN18, TSPAN32, TTC16, TTC38, UBE2V2, URM1, UROD, USP5, VAMP5, VNN2, VPS45, ZMAT5, ZNF792

Set: Tissue-Resident Pancreas Pd-1 Pd-L1 GSE135582 1
Study: GSE135582
